Organism: Homo sapiens
Source: Harmonizome dataset LINCS L1000 CMAP CRISPR Knockout Consensus Signatures
Set type: gene perturbation
Association: gene-gene associations by differential expression of gene A following perturbation of gene B
Measurement: gene expression by L1000 assay

Increased expression (250):
AKAP12, CLU, CSTA, CA2, AQP1, S100A8, TFPI, DNAJA3, KYNU, SGK1, TNFAIP2, DEFB1, XIC, S100A9, FN1, MT2A, SOX9, NFIB, LYZ, CSGALNACT1, MT1G, KRT7, TFPI2, MT1X, MT1H,
FHL1, CFD, CD40, SRGN, ARNT2, TFF1, LY75, NDRG1, DEPP1, ADAMTS1, TFRC, TLR4, CEBPB, MT1E, RAB13, APOD, TNFRSF10B, ALDH1A3, GRB7, JAG1, AHNAK, PFKP, BLTP2, GBP2, TM4SF1,
BCL2A1, PCK1, PSAP, SLC39A14, BAG3, CD14, MT1HL1, NELL1, CP, SDC4, VNN1, LOXL2, FABP4, DDX42, SYNM, CXCL5, DRC9, AOX1, TNC, CRYAB, AHR, CHI3L1, CYBB, GPRC5A, TOB1,
NLGN4X, MAP4K4, TMEM176B, DMXL2, ATF3, TSC22D1, CITED2, TIMP1, TUBB2A, SCGB2A2, MCAM, PROM1, PPA1, BIRC3, KCTD12, SULT1C2, AREG, PTGS2, CXCL8, STOM, SCRG1, PYGB, NTRK2, RND3, CDKN1A,
KLK11, EPAS1, IL1RN, KRT14, ABCA8, FEZ1, MGLL, NOTCH2NLA, GPX3, GPM6B, ADA, ANXA1, ETFB, SERPINA3, AZGP1, CPS1, MYOF, HACD3, SYNPO, C7, OPHN1, FLNA, RIN2, VWF, C3,
TMEM100, ZNF512B, SPP1, ALCAM, GNG11, AXL, LTF, FOSB, NPIPB3, NNMT, SLC4A4, SIRPA, CYP27B1, NBPF10, IRS2, MT1F, ITIH5, F3, ACKR3, CCL19, AKR1B10, ADD3, DIXDC1, GPRC5B, SMC1A,
PHB1, CX3CL1, PSMB9, IFI27, FXYD2, HEY1, IVNS1ABP, XPNPEP1, PLAT, PCNA, SAT1, GAP43, DNAJC12, INSR, ADGRG6, MAFB, SERPINB6, GPI, RXYLT1, GSDMB, KLF9, L1CAM, TFAP2C, TMBIM1, PLP1,
KLF4, ATP9A, IFI44L, FGFR1, C1QA, CYP3A5, MTUS1, MARCO, PRNP, HSD11B1, NCALD, TOM1L1, ZNF721, KCNN4, DUSP4, FTH1, CD82, ESF1, SLC22A5, ABCC3, PXDC1, MYRF, SPINK2, SAP30, HMGCS1,
PIP, HBEGF, SLC25A37, AOPEP, SOD2, CXCL2, COCH, COLEC11, VIM, WWTR1, HSPA1A, PALLD, KRT81, PLK1, DDX21, COL6A1, TCAF1, TCIM, PLAUR, PRKCA, SMAD3, ZNF83, CILP, RARRES1, GALNT14,
GLA, NEAT1, PKD1P1, ALDH1A1, ADAMDEC1, SLC16A4, ACSL1, CAV2, FOXC1, GATM, TNS3, DSTN, PTRH2, DIAPH1, CCN3, POLG2, IL17RB, MLPH, HLA-DMA, LARP6, CXCL10, ALDOB, AHNAK2, RRAS, NOP56

Decreased expression (249):
CHP1, WASHC4, ACSL5, TMEM158, HPGD, MMP11, DIPK1A, HS2ST1, CRABP2, TXNDC9, SERPINF1, POSTN, ALDH1A2, CES1, LAMP5, MAPK13, SFRP4, FOLR1, NBL1, RARRES2, CACNA2D2, PTGER3, WT1, STK10, TMT1A,
SIRT3, NELL2, CYP4B1, UBL3, KDM5D, AKR7A2, FGG, MEF2C, TSPYL5, OLFM1, SUB1, SERPINH1, AUTS2, CD48, TMEM126B, DCK, HMGB3, CD8A, AZF1, RUBCNL, UBE2N, FASN, XYLT1, RPS4Y1, NREP,
SERPINI1, MFAP2, OSBPL8, PPP2R3C, SLC2A4RG, DLGAP5, ASPN, PGC, CTSZ, TNNC1, TSPAN6, EMX2, ANP32E, NR1D2, COL10A1, AMDHD2, PAK1, ASCL1, CD320, SEPTIN10, KIF5B, AGT, CHD7, SGPP1, COL5A1,
DBP, KRT19, PIP5K1B, ARHGEF12, XCL1, PHACTR2, NINJ2, NPC2, KIF20A, NFKBIE, EIF1AY, PAEP, MOXD1, TCL1A, SLC25A24, SPTSSA, HACD1, SCUBE2, CDC20, GGH, INSIG1, AEBP1, PNKP, THAP12, ABHD6,
LEF1, DLK1, CDC7, RAB2A, WNT5B, POMC, SMAD7, CCDC91, NCOA2, BPIFA1, DEAF1, RB1, SPON2, AKR1C2, EGFL6, FZD2, CALB2, IKZF1, OLFML3, CEMIP, CADPS2, SPRY1, PLXNC1, ABL1, CLDN3,
ABHD4, QPRT, PPP1R2, ATP7A, MCTP2, SHMT2, STAT4, CITED1, ARID4A, POLE2, PNOC, CCNF, ITM2A, THY1, AKR1C1, RERE, SFTPC, CLCA1, PUF60, WFDC2, GNG7, HAS2, ASF1A, RABGAP1L, TCFL5,
PRR7, CD84, HOXA11, SIPA1L1, MTARC1, FCMR, COL11A1, CIT, P2RX5, STAU2, KIF2C, ALG6, RGS1, SKP2, MAP2K6, CKAP2, LRRC15, GPC3, AHDC1, CLIC5, PMF1, ELOVL5, TACSTD2, PCSK1N, H2AZ2,
SELENBP1, RNF41, SMARCB1, OAS1, TAF5, MNAT1, MED21, GAS6, LOX, CD164, NETO2, LAPTM4B, ANXA9, MAGEA3, SLC7A8, NPM3, ARHGAP5, ECI1, LBH, PAMR1, PIGB, SPINK1, NKX2-1, SFTPD, IFITM2,
TPST2, CKM, MRPS2, KLF10, MBIP, KLRB1, COL3A1, CDH1, VPREB3, CEL, ARRB1, GRK2, TLK2, NFE2, DUSP2, TMEM45A, CD2, PTTG1, CDH3, CHRNA1, TDO2, SH3GLB2, SMYD3, AFP, NDN,
ELF3, ABHD14A, MGAT2, AVEN, CCND2, ATN1, PPP1R26, SELENOF, ZW10, ASS1, RPA3, MICU2, ITGAE, MRPS18A, CADM1, UBE2V2, ARMCX5, CHKB, EPYC, FOXM1, IDI1, HOXC10, DENND2B, CHMP6

Gene list: DPP7
dipeptidyl-peptidase 7. The protein encoded by this gene is a post-proline cleaving aminopeptidase expressed in quiescent lymphocytes. The resting lymphocytes are maintained through suppression of apoptosis, a state which is disrupted by inhibition of this novel serine protease. The enzyme has strong sequence homology with prolylcarboxypeptidase and is active at both acidic and neutral pH. [provided by RefSeq, Jul 2008] (NCBI Entrez Gene Database, 29952)
Link: https://ncbi.nlm.nih.gov/gene/29952
